Organism: Homo sapiens
Source: Enrichr library LINCS L1000 Chem Pert Consensus Sigs
Set type: genes differentially expressed after treatment with a drug or compound
Resource: https://maayanlab.cloud/sigcom-lincs/#/Download

Up-regulated or higher (243):
VPS72 NUP85 CNN3 GPC4 AMD1 ACTC1 COQ8A METTL8 CNTNAP2 PPARG MAN1C1 FTSJ3 PMM1 E2F5 SPON1 FAM107A EPHB2 SMAD1 EIF4G1 PRKAR2B SEL1L3 SLC47A1 SLC39A4 PUF60 FAM13A
LRRC59 KIF1C OPHN1 SPATS2L PSMB8 HSPA8 TIMP4 ACADL FGFR3 PAX6 HLA-F GPX3 STK10 KHDRBS3 CCDC86 MYL1 DPP4 MAP2K6 RFTN1 FAM117A ACTA1 PFN2 SRSF1 KLK12 WDR7
MAP7 IMPA2 SERPINB5 TMEM47 RARRES2 MALL ERBB2 MRTO4 RCAN2 PLCB3 MRPS2 ASPH ACAA2 REG3A A2M CKB MYCL LPCAT1 SRP72 ZFP36L2 JCHAIN TCIM ALDH3A1 GRIA2 G0S2
STUB1 CLCA1 YME1L1 PRDX2 EEF1A2 AUTS2 MED24 S100A2 CADPS2 MRPS7 AGPAT2 RRS1 STXBP6 FOXF1 CYC1 TOM1L1 TRIP6 RRM1 ZNF652 ALDH3A2 PBX3 SCRN1 SELENOP CYB5A CRNN
ASB13 FKBP11 DLD GJA1 CDC20 SLN NCOR2 COG2 EPS8L2 PIGR REG1B CKM RGCC PDLIM1 AQP3 ITPKB FABP5 SUCLA2 PMP22 AKAP1 PDGFD GSTT1 RANBP1 TNNC2 RTL8C
FGFBP1 TBC1D16 ABLIM1 HLA-B NXN CYB561 PRPS1 ID1 JADE2 FASN TSPAN3 AGT MYH10 GSTA4 PDZRN3 TMEM164 TRAF5 KLHL21 YWHAZ RHOBTB3 CIT ARHGDIA C3 TUBD1 PDE4A
DACH1 FERMT1 TOP2A SNU13 RPS4Y1 TNFRSF21 RXRA PKM GGA1 MSX1 LIMCH1 TNNI1 TBX3 SFTPA2 COCH SNX5 TUBB4B COL4A6 GDI2 ADCY2 DHRS11 CYP26B1 EDEM3 LPL CH25H
HGH1 MLLT3 SFTPB LMO3 CHST2 PLA2G2A CRYAB TTN FOXN3 EEF1D HEY1 FCGBP TCEAL9 PITX1 ASRGL1 CREB1 SLURP1 TSPAN12 TRIP10 WNT5A ZNF91 SEC24C BOP1 ARMCX2 CD59
CRK REG1A STXBP2 HACD1 F3 RIN2 PLEK2 NREP ATP1A2 TCL1A ANP32E HMBS AGR2 PLK1 CHEK1 OLFM4 CLTC PTPRM TSR1 UPK1B CXCL14 SRSF7 ITGA6 ID3 ETS2
FZD5 CPM LGR5 GFOD1 FMO2 PDZK1IP1 PRKCD TNNC1 SLC26A2 TUBB PI3 PLXNA2 WDR6 SPINK5 TPX2 E2F2 LCP1 PGGHG

Down-regulated or lower (246):
ACOX2 ACSL3 ADGRG1 ADGRG2 ADGRG6 ADGRL4 AGTPBP1 AHSG AKAP12 ALB ALCAM ALDH8A1 ANGPTL3 ANKRA2 ANXA1 ANXA10 ANXA4 APOBEC3G AREG ARG1 ARHGAP29 ASAP2 ATMIN ATP2B1 ATP6V1G1
AZGP1 BAD BCAT1 BCHE BCL2A1 BEX1 BTK CAMLG CANT1 CCDC91 CCL5 CD38 CD58 CD96 CDH1 CDH13 CDK17 CDKN1A CEACAM8 CEBPG CEP57 CHI3L1 CITED2 CLEC2B CLINT1
COL10A1 COL11A1 COL14A1 COMP CPS1 CRABP1 CRP CSGALNACT1 CSRP1 CSRP2 CST1 CST4 CTBS CYBB CYP1B1 CYP2C8 CYP2E1 DAP DCLK1 DCPH1 DDIT3 DDIT4 DEFA4 DEFB1 DEPTOR
DHRS2 DIO1 DKK1 DNAJA3 DPYSL3 E2F3 EFCAB11 EGR2 EIF4A2 ENPP1 ENTPD4 ERLIN2 ESR1 ETNK1 ETV5 F2RL1 F5 FBXO11 FBXO21 FBXO5 FEM1C FGF13 FLNB FPR1 FTH1
FXR1 FYB1 GABARAPL1 GADD45A GLDC GLUL GSS HABP2 HAL HAUS3 HBB HECA HERC5 HMOX1 HOXC6 HSD17B2 HSD17B6 HSPA1A IER5 IFT20 IFT25 IGF2BP3 IGFBP1 IKZF1 IL6ST
INHBE INTS13 ISLR ITGBL1 ITIH3 KLK6 KRR1 KRT23 KRT7 LIMS1 LMO2 LPAR6 LRRFIP1 LSM5 LY86 LY96 LYZ MAOB MAT2A MBL2 MFAP5 MFSD1 MLF1 MS4A3 MSLN
MT1G MYRF NDC80 NKG7 NLGN4X NRBF2 NT5E NUPR1 OFD1 OPN3 OSMR OXTR P2RX5 PAN2 PDE10A PDE4B PDGFC PDIA3 PFDN4 PHLDA1 PIEZO1 PIPOX PLA1A PLCB1 PLK2
PRAME PRKACB PRKCI PRNP PRPF4 PSAT1 PTGER4 PTGIS PTX3 PWWP3A R3HDM2 RAD23B RBM15 RBP1 RGS4 RNASET2 RNF7 RPS27L S100P SACS SARAF SCGB2A2 SERF2 SERPINA5 SGK1
SLC24A3 SLC30A1 SLC38A1 SNAP23 SPAG16 SQOR SRD5A1 ST6GALNAC5 STC2 STK38L SUCO SULT1C2 SYT1 TBC1D9B TBPL1 TCN1 TDO2 TEX30 TFAP2C TFPI THBS2 TIMP1 TM4SF4 TM6SF1 TM9SF3
TMEM45A TMSB15A TMX4 TPD52L1 TRAPPC2 TWF1 TXN UGT2B28 UGT2B4 UQCR11 VAMP1 VCAM1 WASF1 WT1 XPNPEP1 YPEL5 ZBTB10 ZNF217 ZNF281 ZNF354A ZNF593

Set: BRL-54443
